Gene list: BRD-K08619574_Thioproperazine dimesylate_MCF7_6.0_h_10.0_um
Species: Homo sapiens
Database: Harmonizome dataset LINCS L1000 CMAP Signatures of Differentially Expressed Genes for Small Molecules
Set type: small molecule perturbation
Association: gene-small molecule associations by differential expression of gene following small molecule perturbation
Measurement: gene expression by L1000 assay

Increased expression (20):
ALB CXCL8 GPC3 TUBB2A LAMP1 1060P11.3 IL1RN TRAC F13A1 HMGCS1 COL1A1 NFKB2 ATP6V0E2 TFF1 PLEKHB1 TRD GPX1 PLEC TMEM259 RASA4

Decreased expression (20):
- CAV1 (caveolin 1)
- CAV2 (caveolin 2)
- CCND2 (cyclin D2)
- CD38 (CD38 molecule)
- CTNND1 (catenin delta 1)
- CXCL13 (C-X-C motif chemokine ligand 13)
- CYCS (cytochrome c, somatic)
- ETS2 (ETS proto-oncogene 2, transcription factor)
- GMNN (geminin DNA replication inhibitor)
- GULP1 (GULP PTB domain containing engulfment adaptor 1)
- NAMPT (nicotinamide phosphoribosyltransferase)
- NPTX2 (neuronal pentraxin 2)
- NRIP1 (nuclear receptor interacting protein 1)
- OBSL1 (obscurin like cytoskeletal adaptor 1)
- OLFM4 (olfactomedin 4)
- PCP4 (Purkinje cell protein 4)
- REEP5 (receptor accessory protein 5)
- TSPAN13 (tetraspanin 13)
- UGCG (UDP-glucose ceramide glucosyltransferase)
- VEGFA (vascular endothelial growth factor A)
